Organism: Homo sapiens
Source: Harmonizome dataset Carcinogenome Chemical Perturbation Carcinogenicity Signatures
Set type: small molecule perturbation
Association: gene-small molecule perturbation associations by differential expression of gene following small molecule perturbation
Measurement: gene expression by L1000 assay

Increased expression (106):
- ABCC5 (ATP binding cassette subfamily C member 5)
- ADRB2 (adrenoceptor beta 2)
- CBR3 (carbonyl reductase 3)
- PLS1 (plastin 1)
- RRS1 (regulator of ribosome synthesis 1)
- TLR4 (toll like receptor 4)
- PPARG (peroxisome proliferator activated receptor gamma)
- CXCL2 (C-X-C motif chemokine ligand 2)
- CIAO3 (cytosolic iron-sulfur assembly component 3)
- PEX11A (peroxisomal biogenesis factor 11 alpha)
- HERC6 (HECT and RLD domain containing E3 ubiquitin protein ligase family member 6)
- MELK (maternal embryonic leucine zipper kinase)
- CCL2 (C-C motif chemokine ligand 2)
- TAC4 (tachykinin precursor 4)
- SKIC2 (SKI2 subunit of superkiller complex)
- SLC25A14 (solute carrier family 25 member 14)
- KCNK1 (potassium two pore domain channel subfamily K member 1)
- E2F2 (E2F transcription factor 2)
- EPN2 (epsin 2)
- CYCS (cytochrome c, somatic)
- SSBP2 (single stranded DNA binding protein 2)
- JADE2 (jade family PHD finger 2)
- KLHL9 (kelch like family member 9)
- KIF5C (kinesin family member 5C)
- JUN (Jun proto-oncogene, AP-1 transcription factor subunit)
- TAF1A (TATA-box binding protein associated factor, RNA polymerase I subunit A)
- GALE (UDP-galactose-4-epimerase)
- TYW2 (tRNA wybutosine-synthesizing protein 2)
- EIF6 (eukaryotic translation initiation factor 6)
- TCL1B (TCL1 family AKT coactivator B)
- ZNF589 (zinc finger protein 589)
- PCOLCE2 (procollagen C-endopeptidase enhancer 2)
- IKZF1 (IKAROS family zinc finger 1)
- CHRM3 (cholinergic receptor muscarinic 3)
- GPATCH8 (G-patch domain containing 8)
- SDC4 (syndecan 4)
- CREB1 (cAMP responsive element binding protein 1)
- RNF14 (ring finger protein 14)
- ACBD4 (acyl-CoA binding domain containing 4)
- PHKA1 (phosphorylase kinase regulatory subunit alpha 1)
- KCNN1 (potassium calcium-activated channel subfamily N member 1)
- UBL5 (ubiquitin like 5)
- MAPK7 (mitogen-activated protein kinase 7)
- ZNF184 (zinc finger protein 184)
- MRNIP (MRN complex interacting protein)
- IRF2 (interferon regulatory factor 2)
- KHDRBS3 (KH RNA binding domain containing, signal transduction associated 3)
- MTCL1 (microtubule crosslinking factor 1)
- CHCHD7 (coiled-coil-helix-coiled-coil-helix domain containing 7)
- N4BP2L1 (NEDD4 binding protein 2 like 1)
- ZNF7 (zinc finger protein 7)
- RUNDC3B (RUN domain containing 3B)
- POLR2H (RNA polymerase II, I and III subunit H)
- GPER1 (G protein-coupled estrogen receptor 1)
- COQ8A (coenzyme Q8A)
- SNX7 (sorting nexin 7)
- CAPN10 (calpain 10)
- TRPC1 (transient receptor potential cation channel subfamily C member 1)
- UBXN2B (UBX domain protein 2B)
- DYRK3 (dual specificity tyrosine phosphorylation regulated kinase 3)
- NBPF19 (NBPF member 19)
- CHN1 (chimerin 1)
- UQCRH (ubiquinol-cytochrome c reductase hinge protein)
- RAD54L (RAD54 like)
- TCN2 (transcobalamin 2)
- GPATCH1 (G-patch domain containing 1)
- ENTPD6 (ectonucleoside triphosphate diphosphohydrolase 6)
- MRM2 (mitochondrial rRNA methyltransferase 2)
- UIMC1 (ubiquitin interaction motif containing 1)
- UQCC1 (ubiquinol-cytochrome c reductase complex assembly factor 1)
- SHFL (shiftless antiviral inhibitor of ribosomal frameshifting)
- CDH2 (cadherin 2)
- GOLGA6L9 (golgin A6 family like 9)
- MATCAP2 (microtubule associated tyrosine carboxypeptidase 2)
- ZNF426 (zinc finger protein 426)
- ZKSCAN3 (zinc finger with KRAB and SCAN domains 3)
- ZSCAN32 (zinc finger and SCAN domain containing 32)
- RWDD3 (RWD domain containing 3)
- EZH2 (enhancer of zeste 2 polycomb repressive complex 2 subunit)
- PRDM13 (PR/SET domain 13)
- ZSCAN16 (zinc finger and SCAN domain containing 16)
- PSMB8 (proteasome 20S subunit beta 8)
- PCCA (propionyl-CoA carboxylase subunit alpha)
- ARFGAP1 (ARF GTPase activating protein 1)
- METTL13 (methyltransferase 13, eEF1A N-terminus and K55)
- MANSC1 (MANSC domain containing 1)
- RPS6KC1 (ribosomal protein S6 kinase C1)
- SPAG16 (sperm associated antigen 16)
- DPPA4 (developmental pluripotency associated 4)
- IARS2 (isoleucyl-tRNA synthetase 2, mitochondrial)
- ZNF180 (zinc finger protein 180)
- LARS1 (leucyl-tRNA synthetase 1)
- PRDM14 (PR/SET domain 14)
- CAPRIN2 (caprin family member 2)
- MAST2 (microtubule associated serine/threonine kinase 2)
- AP2M1 (adaptor related protein complex 2 subunit mu 1)
- DYNC1LI2 (dynein cytoplasmic 1 light intermediate chain 2)
- SAXO6 (stabilizer of axonemal microtubules 6)
- ACE2 (angiotensin converting enzyme 2)
- SLC25A46 (solute carrier family 25 member 46)
- ADH5 (alcohol dehydrogenase 5 (class III), chi polypeptide)
- ALPL (alkaline phosphatase, biomineralization associated)
- FLRT3 (fibronectin leucine rich transmembrane protein 3)
- METTL4 (methyltransferase 4, N6-adenosine)
- RNF25 (ring finger protein 25)
- CYB561 (cytochrome b561)

Decreased expression (68):
ADI1 TLCD3A CCDC86 TARBP1 ERBB2 CCNB1 HACD3 PLK1 UGDH PCCB PPP2R3C CDC20 LDHD CNDP2 YME1L1 KDM3A ST6GALNAC2 CRK CTNND1 PSRC1 OXA1L GNAS DERA ARID5B DHRS7
NRIP1 CCNB2 PCNA CASP7 RRP12 STAM LOXL1 ARCN1 SH2B3 RALA MTPAP HSPA14 ACAA1 UAP1L1 RDX LYPLA1 PIMREG ATP5F1C CDC123 MMP7 FCGBP OLFML2A PIK3C2A DEAF1 SCAMP4
PDCD6IP CREB3L2 NPDC1 UBE4A RGCC WDR37 SERPINH1 LIMA1 PBK CDKN1C UCHL1 SLC16A6 CDC25B PAMR1 JAK1 PEX13 VPS37C PYCARD

Gene set: CRCGN011_HEPG2_24H:B23
gemfibrozil 2.51 um perturbation at 24 h in HEPG2 (Carcinogenome)
